Set: IGSF9B
Species: Homo sapiens
Database: Harmonizome dataset LINCS L1000 CMAP CRISPR Knockout Consensus Signatures
Description: immunoglobulin superfamily member 9B (NCBI Entrez Gene Database, 22997)
Link: https://ncbi.nlm.nih.gov/gene/22997
Set type: gene perturbation
Association: gene-gene associations by differential expression of gene A following perturbation of gene B
Measurement: gene expression by L1000 assay

Increased expression (250):
AZGP1, AKAP12, THBS4, APOD, VEGFA, ASS1, TFPI2, PLAAT3, PTGS2, BCHE, GOLGA8A, DEGS1, HSPA1A, PKD1P1, MFAP5, NPIPB3, AMDHD2, IFI6, RAMP1, CX3CR1, LPP, EGR3, NVL, LYPD1, SRPX,
EMP2, ABAT, MT1X, OXTR, IGFBP5, TNFRSF10B, AREG, MT1E, SPON2, COL11A1, MT1H, CDC20, ZMAT3, INSR, MX1, POSTN, CRISPLD2, SEMA5A, SORBS1, NPIPA1, SCUBE2, MGP, LRRFIP1, KLK5, SYT17,
FABP4, ALDH1A3, TSPYL5, ABHD11, SLC1A1, KRT14, CCN2, G0S2, DMTF1, E2F2, SLC43A3, MT1HL1, CRYAB, PTN, THBS2, NAV2, AHNAK, ADAMTS5, COG7, GREB1, MICAL1, BRD4, C14orf132, ZDHHC7, WDR26,
RNASET2, INHBA, ASPN, ACTG2, SPRY4, MLPH, CLEC11A, DDX11, IFI27, MT1G, RBM47, KLK10, OLFML3, LRP4, ARID4A, GALNT6, CST1, ANGPTL2, INHBB, STK10, CHRDL1, AKAP8, GPRC5B, PRPF4, SFRP1,
MDK, KIF1A, HSPH1, MT2A, ETV5, CXCL8, PALMD, UCP2, SRRT, CCL20, ITIH5, PUF60, SHCBP1, IGFBP4, TNC, ESR1, ZC3HAV1, CNPY3, SCGB2A2, ARHGAP29, COL6A3, ARPC1B, RUFY2, CLDN3, NT5E,
FGFR1, RHBDF1, PRKD1, RPS4Y1, IL6, GPR17, FILIP1L, CEBPB, NOTCH2NLA, GMPR, GSDME, LIF, ST3GAL6, CCND3, GPR137B, SAMD4A, CNN1, FXR1, SMAD3, DIPK1A, TGFBR3, WBP4, MAFB, COL9A2, STON1,
EFEMP2, CHST2, INAVA, ADGRF5, MCM2, SPG7, MPDZ, IFRD2, SGPL1, C5AR1, ISG15, OSBPL9, HSPB8, ALOX15B, SPARCL1, NDE1, OGN, EEF1D, RORA, RNPS1, LAT2, HMOX1, ENPEP, GDF15, MME,
LRP8, BPHL, IL6R, CELF2, TRIM8, CCNA2, ATG2A, DUSP6, EIF1AY, TBC1D8, DES, MX2, PTGER3, TAGLN, MDM2, ZCCHC24, DPP4, USP13, PLN, CDV3, ANGPT2, CELF1, NOX4, ADIPOQ, PHF1,
UCHL1, IGF1R, PNN, HIP1R, MMP1, SCRIB, SOBP, FLNC, IRAK1, KLK2, TM7SF2, EPN2, DIRAS3, METTL9, SLC52A2, CXCL1, MMP3, ANKRD11, SMS, MYBPC1, WSB1, PEG10, PLIN2, MSMB, TNMD,
LSM5, ZNF83, EPS8, GLDC, CXCL14, NPY1R, SERPINB8, STUB1, KLK3, PLOD3, NSUN5P1, FHL2, TAOK3, OPHN1, TUFM, AMOTL2, GPX7, RGS4, LCP1, IGF1, GOLGA8H, SNHG32, MIR22HG, ZNF281, HOMER2

Decreased expression (248):
MAP7, SSBP2, FGFR3, CXCL10, CLU, AKR1C3, ID1, NPR3, JCHAIN, IDO1, PHACTR2, CPA3, CXCL9, AKR7A2, PAK1, CEACAM6, CLCA1, HHEX, CPB1, GALNT7, PRKACB, HMGCS2, SRC, CXCL11, FXYD3,
SERPINE2, RRS1, PEA15, SLC27A2, GALNT12, TSPAN6, WASHC4, ATP8A1, QDPR, TAGLN2, CXCL13, TSPAN13, CHEK2, ITGAE, CD40, SIK1, SPINK1, ENPP2, TCEAL1, HPGD, STXBP2, PCSK1, PSMD10, SPINK2, ACTB,
PCSK6, ADAMDEC1, CDCA4, COMMD10, CD69, CA2, S100A9, TPSAB1, DCK, HK2, PLAGL1, CYFIP1, RPS5, CSRP3, MARCKS, RHOB, YWHAH, DPYD, RHOBTB3, SERPINA1, PITX1, MAP2K6, PBX1, GRIA2, GATM,
IL32, TMEM106B, EHF, S100A8, CD52, DAB2, PKM, ALDH1A1, NIBAN1, MMP12, GCA, DAD1, LGALS1, DHRS11, AGR2, OLFM4, CHKB, BSG, AKAP7, COL4A5, GLCE, BNIP3, PIGN, ARB2A, MRPL42,
FOCAD, GALC, POLE2, ITM2A, ESRP1, CAPZA2, EML4, PIGR, STAP2, TPD52L1, PPP1R3C, SPINT2, CLC, RANBP1, DNAJC6, MEIS1, MGST3, GGH, PPA2, SYNGR3, MLLT3, COG5, ADH5, DEPP1, MRPS30,
PRSS21, NDFIP1, SCARB2, CHN1, PDLIM1, CHPT1, RPA3, MDFIC, POLB, SORT1, CNOT4, MYCN, TPGS2, GBP1, TMEM165, IL18, MGAM, IGSF6, CRISP3, COL15A1, CAAP1, RCAN2, KIF20A, ATP5F1C, CHGB,
UBE2N, SGPP1, KIF1B, ITGA6, RBX1, S100A2, C1QA, PDGFC, GSTA1, IL2RG, VPS72, STXBP6, TMEM176A, RALB, CSE1L, RAB11A, PAX6, NREP, PHYH, LIMA1, LGALS2, VBP1, LANCL1, NUP37, H2BC9,
TRAM1, ARL2, FGL2, NDUFB6, DPY19L2P2, ADARB1, SELL, CLIC3, ITGB3BP, DEPTOR, EREG, SUB1, FOXF1, H1-2, MAT2B, CCL14, PDP1, CLCA4, IRF6, ACE2, IQGAP2, MAP3K5, CPS1, MYB, AGGF1,
LAPTM4B, GZMB, MEP1A, OSBPL1A, SPATS2L, RPRD1A, UTP18, AMD1, CPD, H2BC5, RAP1GDS1, COMMD3, ARHGAP22, SRP72, SPAG6, PTK2, SKP1, UBE2L3, SLC26A3, GCG, OXA1L, HERPUD1, ADM, TXNIP, PFKL,
ASF1A, KYAT3, SNX5, NFASC, ATP2A3, APLP1, ABHD10, MS4A12, IGF2BP3, TOX3, ANKRD28, TYMP, KRT13, TCEAL9, KLHL9, ERAP2, LEPR, CEACAM7, TFEC, CTSZ, NUP205, UQCRC2, SMAD4
